Organism: Mus musculus
Source: Enrichr library SysMyo Muscle Gene Sets
Set type: genes differentially expressed in disease samples or models against controls
Resource: http://sys-myo.rhcloud.com/

Up-regulated or higher (7):
- Sqle (squalene epoxidase)
- Gpr22 (G protein-coupled receptor 22)
- Ldlr (low density lipoprotein receptor)
- Slc41a3 (solute carrier family 41, member 3)
- Pxylp1 (2-phosphoxylose phosphatase 1)
- AW549877
- Zfp30 (zinc finger protein 30)

Gene list: MGS829 Murine age24wk heart QH2 diet v WT GSE15129
Study: GSE15129
